# Ramelteon

Organism: Homo sapiens
Source: Enrichr library LINCS L1000 Chem Pert Consensus Sigs
Set type: genes differentially expressed after treatment with a drug or compound
Resource: https://maayanlab.cloud/sigcom-lincs/#/Download

Up-regulated or higher (246):
ABCC5, ACADVL, ACSL5, ACSM3, ACTN4, ACTR3B, ADD2, AGRN, AKAP11, AKR1B1, ALDH2, ALDH5A1, AMIGO2, ANKRD27, APBA2, APLP2, APOBEC3A, APOBEC3B, ARNT2, ASPH, ATMIN, BANF1, BCHE, BET1, BST2,
BTBD3, CACNA1A, CAPN1, CAPNS1, CBR4, CCL19, CCNE1, CCR7, CD151, CD200, CD40, CD52, CD82, CD9, CDC25A, CDC42EP3, CENPT, CHST2, CKAP4, CKB, CLCA2, CLU, CNOT3, COL18A1, COL7A1,
CRYM, CSGALNACT1, CTNND1, CTSS, CXCL11, CXCL13, CXCL9, CYFIP2, CYTH1, DGKZ, DHRS11, DLD, DMXL2, DNAJA3, EHD3, EIF2S3, EIF5A, EML3, EMX2, EPHX1, EPS8L2, EREG, ETFB, EXOC7, EXT1,
FAM216A, FARSA, FAT2, FKBP4, FOLR1, GABRP, GALE, GALNT12, GALNT7, GAPDH, GGA1, GNG11, GOLGA8A, GPAA1, GPI, GPRASP1, GRIA2, GSTP1, HBB, HBD, HDDC2, HES1, HGS, HLF, HOOK2,
IARS2, ID1, ID4, IDO1, IFITM3, IGFBP2, IGLL1, IGSF3, INA, IPCEF1, JCHAIN, KANK1, KMT5B, KRT5, KRT7, KYNU, L1CAM, LAMA5, LAPTM4B, LDHB, LGALS3BP, LOXL1, LRRC17, LSP1, LTBP3,
LTF, LUM, LY6E, LY75, MAGEA3, MAGEA6, MAGED1, MARCKSL1, MET, MGLL, MGRN1, MICAL2, MLLT11, MLLT3, MMP7, MMP9, MPRIP, MRPS12, MS4A1, NCKIPSD, NDP, NETO2, NFE2, NME4, NMU,
NRGN, NT5E, NUCB1, NUDCD3, OXTR, PCGF2, PCLO, PCP4, PDGFRA, PDLIM7, PDZRN3, PFAS, PFKL, PGAM1, PIEZO1, PIK3CD, PIK3R1, PILRB, PKM, PLBD1, PLD3, PLTP, PLXNB2, POLR2I, POLR2L,
PRAME, PRKACB, PRKAR2B, PRKCSH, PRMT1, PROM1, PSME3, PYGB, QPCT, RASGRP1, RRP12, RRS1, S100A12, S100A2, SCGB2A1, SCN3A, SCYL3, SELENBP1, SELL, SEMA3C, SERPINE2, SF3B3, SLC14A1, SLC15A2, SLC25A13,
SLC30A9, SLC3A1, SLC6A8, SMARCA1, SOCS1, SOCS2, SOSTDC1, SPAG16, SPATA20, STXBP2, SV2A, TCIRG1, TCL1A, TENM1, TGFB1, TGFB1I1, TIA1, TIPRL, TLN1, TMEM106B, TMEM147, TMEM158, TNFSF10, TNIP1, TNS3,
TRAF5, TRIB2, TRIM28, TRPS1, TSC2, TSC22D1, TSPAN12, TTC3, TXNDC9, UBA1, UBA2, UBE2M, USP7, UXS1, VCAM1, VOPP1, VTCN1, WFDC2, ZNF146, ZNF512B, ZNF692

Down-regulated or lower (247):
CSGALNACT2, FXR1, RAB4A, SLC1A3, DNALI1, TSC22D3, GDF15, GOLT1B, SYBU, TTN, DES, SLC2A3, TFDP1, CAPN2, EMP2, WIPI1, MYBPC1, PGC, TSC22D2, S100A10, CALHM2, REG1A, PIK3C2B, KLHL24, FOXO3,
DHCR24, KLF4, MYLK, TBX3, CD93, METRN, CDKN1A, IDI1, INSR, GSTA1, CLTB, SERPINB5, ARPP19, RAB11FIP1, CST1, HEBP2, TPBG, SLC19A2, CREG1, LAMP5, DDIT4, NR2F2, AMDHD2, OXA1L, TSPAN8,
HSPD1, TTC39A, FGB, THBD, SEC61B, LGALS3, ARL5A, STC2, TPPP3, RABGGTB, FRZB, GLUL, MGST3, DSG3, CDK2, LMCD1, MCL1, INSIG1, LPCAT1, HMOX1, HEATR1, IER3, DOK5, UCK2, ZC3HAV1,
IER5, CYP3A5, SLC12A2, SH3BP4, BTG1, SPATS2L, CYP4B1, PLAAT3, SERPINA3, NOLC1, MKNK2, LMO4, AGTR1, SEL1L, NFIL3, EIF5, SDS, TRAPPC3, CKS2, HSPB8, FZD2, EZR, ASS1, NEU1, AVPI1,
LIPG, AREG, HBEGF, ENOPH1, ZFP36L2, LGALS4, MME, CD55, VNN1, SAR1A, CD99, GATA6, PCSK5, OLFML2B, SASH1, GAS1, RARRES2, ANG, CLIC1, STOM, RGCC, CEBPD, FLRT3, TFF2, TIPARP,
PTGS2, ATF4, ELOVL5, DUSP5, VEGFA, NQO2, ID2, SPON2, ATF3, FABP5, DDIT3, S100P, GREB1, ZFP36, IRS2, DHRS7, NPC1, CHN2, TM4SF4, MSMO1, PDZK1, ANXA1, HOXC6, CLIC5, UGCG,
STX3, COBL, SLC17A5, GLA, SELENOP, ADIRF, SPSB1, CAV2, MED1, MAPT, NAMPT, DSG1, PLA2G2A, MAFB, ZNF165, TGIF1, ABHD6, CLDND1, PI3, IFNGR1, MGP, MAB21L2, MEX3D, TFF3, CFD,
TGFBR3, LRRFIP1, SCD, TF, CAMLG, CDCA4, MAPKAPK2, CHRDL1, AKR1C2, ELL2, TFF1, CHP1, AKR1C1, CTSG, ISG20, SPINK1, HMGCS1, MYO1B, SERPINB2, EDNRB, TUBB2A, EDEM1, IL1RN, EEIG1, RAPGEF5,
TRIB3, EMP1, ARL4C, GATC, LDLR, ABHD4, RET, MMP1, TACSTD2, SLC7A11, RUNX1, ANXA2, COX7A1, GLO1, CAST, SERPINB8, RNF128, BRD2, KLK10, SIK1, S100A14, KLF6, GEM, UBE2B, FGFBP1,
RETREG1, NUDT9, STEAP1, OSER1, DAXX, CXCL8, XPOT, RRAGC, HERPUD1, AHNAK, PMAIP1, APOLD1, RPS6KA2, MSMB, OSBPL1A, PHLDA1, SOX9, MAFF, TCN1, HSPA9, SERINC5, VAT1
